Set: BRD-K50168500_canertinib_MCF10A_24_h_0.04_um
Species: Homo sapiens
Database: Harmonizome dataset LINCS L1000 CMAP Signatures of Differentially Expressed Genes for Small Molecules
Set type: small molecule perturbation
Association: gene-small molecule associations by differential expression of gene following small molecule perturbation
Measurement: gene expression by L1000 assay

Increased expression (164):
PBXIP1 PIK3C2B ADIRF CLDN7 FOXO4 TP53I3 H2AC25 TCEAL4 OPLAH GAS1 GAA SCNN1A CTSD CDR2L SULF1 TNXB H2AC6 FBLN1 AKR1C1 CBLB DCN TNS1 DEFB1 CRIP1 RARRES2
BST2 CRYAB SELENOP SULT1A1 CRABP2 AHNAK KYNU RARRES1 SLC6A8 CP KRT13 ELF3 SH3YL1 PINK1 OSR2 JAM2 JAG1 ORAI3 BCL6 CFB AHNAK2 PNRC1 KRT23 SLC2A5 C1R
C3 ARL6IP5 SEL1L3 LCN2 WBP1L KRT19 MMP7 SMPDL3A PPL ATF3 EFNA1 MME YPEL5 SPINT1 TNFAIP2 SYNE2 VAV3 SCPEP1 CSTA PTGIS VTCN1 SLPI DDR1 CAPN1 FBLN2
NRIP1 MFAP5 GRN IFITM1 PTN ITGB4 NUPR1 AKR1C3 TENT5A SOD2 PDGFD AOPEP S100A8 JUP ID2 MXRA5 PYCARD ABLIM1 TM7SF2 GPNMB MEIS1 IFI27 TXNIP SH3BGRL TRIM29
ASS1 WFDC2 DNAJB2 IDUA GSN PSAP PDZK1IP1 OPTN TRIM22 S100A9 TSC22D3 BLVRB COX7A1 GABARAPL1 DSP H2BC5 COL4A5 SLC2A1 NOTCH1 NDRG1 IL1B STK38L SERPINF1 GLUL NFE2L1
RASSF2 LAMP2 ATP2B4 ACKR3 PDCD4 MUC1 PEG3 SLC46A3 DECR1 TNFSF10 CFD APOL1 LXN NCF2 ABHD4 FXYD3 P4HTM LGALS3BP SPATA20 ISG15 S100A4 GM2A KRT6A MXI1 S100A14
AKR1C2 SAT1 ANXA4 NCK1 1060P11.3 TMEM45A TGFBR3 CLIC5 TMT1A RAB40B CAMLG KRT4 CLU BTG1

Decreased expression (186):
ANP32B, ANP32E, ANXA3, APOBEC3B, ARL6IP1, ASF1B, ASPM, ATAD2, AURKA, AURKB, BCHE, BIRC5, BRCA1, BUB1, CCN1, CCNA2, CCNB1, CCNB2, CCND1, CCNF, CD44, CDC20, CDC25A, CDC25B, CDC45,
CDC6, CDCA3, CDCA8, CDK1, CDK2, CDKN3, CENPA, CENPE, CENPF, CENPM, CENPN, CENPU, CEP55, CIT, CKS1B, CKS2, COTL1, CSE1L, CYTL1, DBF4, DCK, DDAH1, DEPDC1, DHFR, DLC1,
DLGAP5, DNAJC9, DONSON, DTL, DUSP4, DUSP6, ECT2, EIF4EBP1, ESPL1, ETV1, EXO1, EZH2, FANCG, FANCI, FBXO5, FEN1, FOSL1, FOXM1, FXYD5, GABBR2, GAL, GGH, GINS1, GINS2, GTSE1,
H2AX, H2AZ1, H4C3, HJURP, HMGA2, HMGB2, HMMR, HSP90AA1, HSPA8, HSPD1, IGFBP4, KIF11, KIF14, KIF15, KIF18B, KIF20A, KIF23, KIF4A, LAMP5, LBR, LIG1, LMNB1, LSM5, MAD2L1, MALL,
MCM10, MCM2, MCM3, MCM4, MCM5, MCM6, MCM7, MELK, MKI67, MLPH, MYBL1, MYBL2, NAV3, NCAPG, NCAPG2, NCAPH, NDC80, NEIL3, NEK2, NETO2, NPY, NRG1, NRGN, NT5E, NUSAP1,
PARP2, PBK, PCLAF, PDE4B, PHLDA1, PHLDA2, PIMREG, PLK1, PLK4, POLE2, POLR3K, PRC1, PRIM1, PTTG1, RACGAP1, RAD51AP1, RANBP1, RFC2, RFC3, RFC4, RFC5, RFWD3, RRM1, RRM2, SERPINE2,
SHCBP1, SLC20A1, SMC2, SMC4, SNRNP25, SNRPB, SPAG5, SPATS2L, SPC25, SPDL1, SPP1, SPRY2, SRM, STMN1, SUV39H1, TACC3, TIPIN, TMEM97, TMPO, TOP2A, TPX2, TRIP13, TRMT5, TSPAN4, TTK,
TUBB, TUBB3, TUBB4B, TYMS, UBE2C, UBE2S, USP1, VRK1, YKT6, ZWILCH, ZWINT
